Organism: Homo sapiens
Source: Harmonizome dataset Carcinogenome Chemical Perturbation Carcinogenicity Signatures
Set type: small molecule perturbation
Association: gene-small molecule perturbation associations by differential expression of gene following small molecule perturbation
Measurement: gene expression by L1000 assay

Increased expression (10):
FBXL12 GNAI1 MEF2C USP6NL MBD1 MSRA MAN2B2 LPAR2 FXYD7 ILKAP

Decreased expression (23):
KIF14, PSMD10, HERPUD1, MRPS2, ANXA3, RALA, MELK, DNAJA3, IFRD2, NSDHL, FBXO21, LOC122526780, ZNF200, OAT, S100PBP, ZNF189, ASPM, HMOX2, ATG4A, BCAP31, PPT2, CENPI, SPDL1

Gene set: CRCGN015_MCF10A_48H:A22
(4-chloro-2-methylphenoxy)acetic acid 106.59 um perturbation at 48 h in MCF10A (Carcinogenome)
